Gene set: CPC014 HCC515 6H-hy-10966-10.0
Species: Homo sapiens
Database: Enrichr library LINCS L1000 Chem Pert
Set type: genes differentially expressed after treatment with a drug or compound
Resource: https://clue.io/

Up-regulated or higher (61):
ELP4, BAZ2A, FRS2, APOE, MYO1F, CEP104, EPS8L1, COL4A3, DTL, ITGA8, WSB1, MBNL1, ANKRD26, GNA11, CFH, ALMS1, ITCH, HAUS5, NOP14-AS1, ADCY1, TRIM13, ATP2A3, ZWILCH, DIAPH2-AS1, HUS1,
KLHL35, ELOC, CYP2A7, EIF2B3, GOLGA1, DAG1, STUM, CCNC, STX1A, CHCHD7, ARL4C, ACSF2, DNTTIP2, PLA2G15, IGHM, C1QA, AAK1, TCF12, ALG8, NPBWR2, EPS8, CNPPD1, CNOT4, PMP22, TBC1D1,
CACNG4, CLASP2, MAN2B1, SPDEF, EI24, LINC00574, ALDH7A1, ALDH1A2, ELOVL6, ITGB3, ETV5

Down-regulated or lower (52):
- GYG2 (glycogenin 2)
- ARMC9 (armadillo repeat containing 9)
- ALDH9A1 (aldehyde dehydrogenase 9 family member A1)
- FDFT1 (farnesyl-diphosphate farnesyltransferase 1)
- CLEC1B (C-type lectin domain family 1 member B)
- PLEKHH3 (pleckstrin homology, MyTH4 and FERM domain containing H3)
- SPICE1 (spindle and centriole associated protein 1)
- AURKA (aurora kinase A)
- ERAP1 (endoplasmic reticulum aminopeptidase 1)
- RAC2 (Rac family small GTPase 2)
- CA4 (carbonic anhydrase 4)
- CGGBP1 (CGG triplet repeat binding protein 1)
- DAXX (death domain associated protein)
- FAT1 (FAT atypical cadherin 1)
- PDE4DIP (phosphodiesterase 4D interacting protein)
- USP1 (ubiquitin specific peptidase 1)
- CTRB2 (chymotrypsinogen B2)
- ITGA2B (integrin subunit alpha 2b)
- SH3BP5 (SH3 domain binding protein 5)
- DPP6 (dipeptidyl peptidase like 6)
- CYP2A7P1 (cytochrome P450 family 2 subfamily A member 7 pseudogene 1)
- MYDGF (myeloid derived growth factor)
- STK25 (serine/threonine kinase 25)
- TSPAN3 (tetraspanin 3)
- KCNK15 (potassium two pore domain channel subfamily K member 15)
- HDAC6 (histone deacetylase 6)
- EMC7 (ER membrane protein complex subunit 7)
- SMNDC1 (survival motor neuron domain containing 1)
- KRAS (KRas proto-oncogene, GTPase)
- KRT13 (keratin 13)
- PHKB (phosphorylase kinase regulatory subunit beta)
- NR3C1 (nuclear receptor subfamily 3 group C member 1)
- IL27RA (interleukin 27 receptor subunit alpha)
- AKR1C1 (aldo-keto reductase family 1 member C1)
- JMJD7 (jumonji domain containing 7)
- ATP6V0E1 (ATPase H+ transporting V0 subunit e1)
- NMT1 (N-myristoyltransferase 1)
- H2BC8 (H2B clustered histone 8)
- MVB12B (multivesicular body subunit 12B)
- CREBL2 (cAMP responsive element binding protein like 2)
- ATP5F1D (ATP synthase F1 subunit delta)
- CMKLR1 (chemerin chemokine-like receptor 1)
- KLF3-AS1 (KLF3 antisense RNA 1)
- CLDN7 (claudin 7)
- AKT2 (AKT serine/threonine kinase 2)
- TDRD3 (tudor domain containing 3)
- AHNAK (AHNAK nucleoprotein)
- ALDOA (aldolase, fructose-bisphosphate A)
- BEX4 (brain expressed X-linked 4)
- CMAS (cytidine monophosphate N-acetylneuraminic acid synthetase)
- SCP2 (sterol carrier protein 2)
- HLA-DRA (major histocompatibility complex, class II, DR alpha)
